# Pgr KO mouse GSE39920 sample 3079

Organism: Mus musculus
Source: Enrichr library Gene Perturbations from GEO
Set type: genes differentially expressed after knockdown, knockout, mutation or overexpression of the named gene
Resource: http://www.ncbi.nlm.nih.gov/geo/

Up-regulated or higher (268):
Abcc3, Agrn, Alad, Anapc5, Anpep, Anxa5, Apcdd1, App, Arf5, Arl4c, Armc10, Arpc5, Asah1, Atp11a, Atp5if1, BC094435, Blnk, Bsg, Btg1, Ca2, Ca3, Calb1, Ccnd1, Cd24a, Cd81,
Cdh16, Cfd, Cfh, Cfl1, Chchd10, Clk1, Coa3, Cog6, Col1a2, Col4a2, Col6a1, Col6a2, Col7a1, Cox6c, Cox7a2l, Csnk1g2, Ctnnb1, Cuedc1, Cxcl12, Cxcl14, Cyb5b, Cyb5r3, Cyfip1, Cyp2e1, Dbndd2,
Dbp, Ddah2, Dsp, Dynll1, Dynlt1a, Eef1a1, Eef1d, Eef2, Efnb2, Efs, Lbp, Ehmt2, Elf3, Emp1, Eno1b, Ewsr1, Eya2, F3, Fam107b, Fam171a1, Fasn, Fcgrt, Fkbp4, Fmo1, Fn1,
Ftl1-ps2, Fxyd3, Gaa, Gas5, Gbp7, Gdf10, Gdpd3, Gjb2, Gm10221, Gm10845, Gm11353, Gpr12, Grb7, Grcc10, H2-Q2, H2-T11-ps, H2ac6, H2af-ps2, H2az1, H2az2, H2bc4, Hes1, Hikeshi, Hmga2, Hmgcs1,
Hmgn1, Hnrnph3, Hnrnpm, Hpgd, Hsp90ab1, Hspa8, Hsph1, Htra1, Dap, Id1, Id2, Ifitm3, Igdcc3, Igfbp4, Igfbp6, Igha, Igk, Igkc, Igkj1, Igkv12-46, Igkv16-104, Igkv4-58, Igkv4-59, Igkv4-70, Igkv4-71,
Igkv4-72, Igkv4-91, Igsf10, Il10rb, Islr, Itgb4, Itm2b, Itm2c, Jak2, Jchain, Kctd12, Kitl, Krt12, Krt18, Krt19, Krt8, Krtap5-1, Laptm4a, Ldha, Lima1, Llgl2, LOC100504882, LOC674800, Lpl, Lsp1,
Lum, Ly6c1, Ly6e, Marcks, Mcam, Msx2, Muc1, Mup5, Mup7, Myadm, Myh14, Ncor2, Nedd4, Nisch, Npm1, Nr1d2, Nrep, Numa1, Ogt, Pabpc1, Papss1, Pdgfa, Pdxk, Phpt1, Pkp4,
Plac8, Plat, Pls3, Pltp, Pnrc2, Ppp2r2b, Ppp2r5a, Prnp, Prr13, Prss23, Psat1, Psmd3, Ptch1, Ptpn13, Ptprf, Ptprr, Ptprs, Rab20, Rack1, Ralbp1, Ramp3, Rev3l, Rin2, Rpl19, Rpl27a,
Rpl27a-ps4, Rpl37, Rpl37a, Rpl41, Rpl6, Rpl7a, Rpl8, Rplp0, Rplp1, Rps11, Rps17, Rps2, Rps23, Rps26, Rps27a, Rps3a1, Rps4x, Rps7, Rpsa-ps10, Rrbp1, Rtraf, S100a11, Scarb1, Scd2, Scx,
Sdhd, Serpine2, Shisa5, Slc15a2, Mup1, Slc27a1, Slc3a2, Slc6a6, Smndc1, Smpdl3a, Sox7, Sprr2f, Sprr2j-ps, Srebf1, Add1, Tacstd2, Tgfbi, Tgif1, Tgif2, Thbs1, Thrsp, Thy1, Tkt, Tmem119, Tmem123, Tmem131,
Tmem176b, Tmod3, Tnk2, Trak1, Trim25, Tspan8, Tuba8, Tubb5, Ube2g1, Wdr6, Wdr81, Xist, Ybx1, Ypel3, Zfand6, Zfp1003, Zfp36l1

Down-regulated or lower (332):
9530068E07Rik, Acot1, Acot7, Acsl4, Acss1, Acta1, Acta2, Actb, Actc1, Actg1, Actg2, Adh5, Adipor2, Ahcyl1, Ahnak, AI506816, Amd2, Ank, Anp32b, Anxa1, Anxa2, Anxa4, Apoe, Aqp2, Arglu1,
Arpc2, Atf4, Atp1a1, Atp1b1, Atp6v0c, Atp6v0e2, Atp6v1a, Atp6v1b2, Atraid, Azin1, B2m, B4galt1, BC026585, Bcat1, Bcl2l1, Btf3, Calm1, Calm2, Calu, Caprin2, Capza2, Cavin3, Ccl21a, Ccng1, Cct7,
Cd14, Cd47, Cd74, Cd9, Cd99, Cdc42se2, Cdca7, Cdk2ap1, Cdkn1c, Cdo1, Cited2, Ckb, Clcn5, Cldn3, Clic4, Cndp2, Cnn3, Col4a1, Comt, Copb2, Coro1c, Cox5b, Cox6a1, Cox7c, Cpe,
Crip1, Cs, Ctla2a, Ctps1, Ctsd, Cyb5a, Cyp26a1, Cyp2f2, Cystm1, Dctn6, Ddx39b, Degs1, Des, Dnaaf10, Dnajc8, Dstn, Eif1, Eif3d, Eif3j1, Eif4a1, Eif4g3, Elovl5, Enpp1, Nbl1, Erdr1x,
Errfi1, Etnk1, Ets2, Ezr, F2r, Fermt2, Fkbp5, Foxo3, Frmd6, Fth1, Furin, Fxyd1, Fzd2, G6pd2, G6pdx, Galnt1, Gars1, Gas1, Gata2, Ggct, Ggta1, Gm7334, Gm7367, Gmfg, Golph3,
Gorasp2, Gpc4, Gps1, Gpx3, Gsn, Gstm1, Gstm2, Gstm3, Gsto1, Gtpbp4, Gys1, H1f0, H2-Aa, H3c11, H3f3b, Hba-a1, Hba-a2, Hbb-b1, Hbb-b2, Hbegf, Hdc, Hif1a, Hint1, Hnrnpl, Hnrnpll,
Hopx, Hoxa11, Hsd11b2, Hsp90aa1, Hspa1b, Hspa5, Hspb8, Hspe1, Igf1r, Ihh, Ilk, Inmt, Irf6, Isg20, Itih5, Bri3, Jund, Kcnk1, Kif5b, Klf10, Lamp2, Leprot, Lgalsl, Lims1, Lmo7,
LOC67527, Lrp2, Lrrc59, Marchf6, Mat2a, Med22, Mmut, Mrfap1, Mrps7, Msrb1, Msx1, Mt1, Mt2, Mthfd2, Myd88, Myh11, Myl12a, Myl9, Mylk, Nars1, Ndfip1, Ndrg1, Ndrg2, Nelfe, Nf2,
Nfil3, Nfkbia, Nhp2, Nop10, Npl, Nucleolin, Ociad1, Odc1, Pam, Parn, Pcbp1, Pdk3, Pdlim1, Pdlim3, Pdzk1ip1, Penk, Pex11a, Pfkfb3, Phxr4, Pigr, Pim3, Pkdcc, Pla2g10, Plet1, Plpp3,
Plscr1, Pnkd, Pnmt, Polr2l, Polr2m, Postn, Ppia, Ppl, Ppp1cc, Ppp3r1, Prdx6, Prdx6b, Psma2, Psma6, Ptgis, Ptk2b, Pmp22, Ramp1, Rasd1, Rbm15, Rbm3, Rdx, Rgs2, Rhob, Zfp36,
Rpl21, Rpl5, Rpl7, Rps19, Rps27rt, Rps3, Rps6, Rrs1, S100a6, Sat1, Sdhb, Sec11a, Sec13, Sec23b, Sec61a1, Septin9, Serinc3, Serp1, Sfrp2, Sgk1, Sinhcaf, Slc12a2, Slc25a11, Slc25a48, Slc29a1,
Slc2a3, Slc35b1, Smoc1, Snrpb, Snrpd2, Sox17, Sparc, Spock2, Spsb1, Srm, Srsf2, Ssr3, St6galnac2, Stim1, Stmp1, Stx12, Stx18, Sun2, Surf4, Taf10, Tagln, Tfcp2l1, Timm17a, Timp3, Tiparp,
Tle1, Tmed7, Tmem165, Tmem250, Tmsb4x, Tnfrsf21, Tnpo1, Tpm1, Tprg1l, Tsr1, Tuba1b, Tuba1c, Tubb2a, Twist2, Txnip, Txnrd3, Ubap2, Ubb, Ubc, Ubqln2, Usp2, Vcl, Wbp1l, Wdr1, Wdr77,
Wnt11, Xpnpep1, Ybx3, Ywhab, Ywhaz, Zbtb16, Zdhhc3

Study: GSE39920
